PS2APP Neuron Transgenic 7 months GSE75431
Mus musculus, Enrichr library RNA-Seq Disease Gene and Drug Signatures from GEO

Study: GSE75431
Set type: genes differentially expressed between conditions of a GEO RNA-seq study
Resource: http://www.ncbi.nlm.nih.gov/geo/

Up-regulated or higher (498):
Abhd18, Cd34, Hace1, Smarcad1, Ric1, Lrrc4c, Cmah, Gfm2, Kcnq3, Nyap2, Zfp280d, Atr, Slc4a4, Dmxl1, Dmd, Gm12879, Ccn3, Dtx3, Sgk3, Dnajc10, Mtrnr2l7, Rbm26, Creb1, Scn1a, mt-Nd4,
Snrpn, Hook1, Prkdc, Dip2c, Ppip5k2, Ankfy1, Tenm3, Cibar1, GM21738, Lss, Rapgef5, Thy1, Snap25, Dhx9, Exoc5, Usp9x, Dcdc2c, GM20678, Cltc, Appl1, Rnpc3, AC182748, Abca8b, Dcx, Raf1,
Cyb5r4, Atp11b, Atrnl1, Far1, Arhgap5, Zfp488, Mkln1, Csmd3, Sqle, Ube2d3, Gm28906, Gm44984, mt-Nd2, Zfp697, Gm38393, Cpeb4, Vezt, Rab3gap1, Lancl1, Zfp182, Gpi1, Atp6v1h, A830018L16Rik, Nbeal1, GM10715,
Myo5a, Tmem72, Ercc6l2, Fam135a, Lcorl, Lnpep, Rasa2, Slc4a10, Zfp638, Alcam, Cep170, Cfap91, Nrcam, Cdh11, Yme1l1, Ubr5, Clasp2, Dlg2, Gm17131, Hddc3, Cpa6, Ica1l, Cdh2, Rnf32, Gm14399,
Lrp1b, Myo9a, Cpeb1, Gm14296, Gm11960, Abi2, Opa1, Rb1cc1, Atp6v0a1, Ssbp2, GM10720, Dgkb, Washc4, Gm42785, Gprin3, Snapc3, Gm37102, Tmem245, Rps6kb1, Zfp266, Tmem181b-ps, Ogt, Ice2, Dock3, Ncam2,
Wsb1, Usp11, Purb, 5730480H06Rik, Gm37515, GM10040, Map3k12, Agfg1, GM11168, Mapk8, Rock1, Echs1, Syt14, Klhl20, Gm6483, Kdm6a, Chuk, Xpnpep1, Srsf2, Ranbp17, Acadsb, Gm21092, Psmc2, Scn3a, GM10721,
Esyt2, Kcnq5, Gm42927, Il1rapl1, Nr3c2, Ppp6r3, Tasor, Tardbp, Fras1, Sestd1, Gm21769, Hsd3b2, Exoc1, Maip1, Pign, Dock7, Fbxl5, Pot1b, Kcnh1, Tmtc1, Noct, Bltp3b, mt-Cytb, Wdr17, Csmd2,
Brca2, Dlg1, Cntn1, GM10800, Pikfyve, Rasa1, Ttc21b, Grk4, Ipo7, AI314180, mt-Co1, Sclt1, Il1rap, Kansl1l, Nfib, Ltn1, Cul4a, Sec61a2, Bmpr2, Usp40, Gm45038, Hexd, Ube3a, Alg6, 2310022A10Rik,
Ints10, Gm17132, Gm44715, Gabrb1, Prpf39, Metap1d, Jpt2, Gm37601, Nup93, Zfp277, Shprh, Ralgapa1, Pibf1, Gm42857, Ptprk, Exoc2, Smchd1, Ahcyl2, Vmn1r58, Lrrtm4, Nfrkb, Fgd4, Plekha1, Ahctf1, Eif4a2,
Akt3, Ccnt2, Prl8a1, Zfp101, Rc3h2, Mmp12, Csnk1a1, Psme4, N4bp2l2, Slc30a9, Rapgef6, Phip, Tmem181a, 2610005L07Rik, Ap3m1, Gm10557, Zdhhc21, Stxbp5, Vldlr, Ndfip2, Matr3, Calm1, Hycc2, Prkaa2, Gm21244,
Camk2d, Dync2h1, Gucy1a2, Rcor3, GM10801, Ccnl2, Adamts3, Dclre1c, Prepl, Birc6, Serinc5, Atm, Astn1, Gcc2, Sntg1, Stxbp5l, St6gal2, Fam135b, Ranbp9, Cpsf6, Atp1a3, Trps1, Tpp2, Zfp280c, Brinp1,
Adam23, Acer3, Tut4, Mbnl2, Ccdc88a, Zfp932, Rufy2, Epha6, Rtn4, Tmem167, Klhl7, Gabrb3, Sacs, Hmgcr, Pcdh1, Camk4, Gpm6a, 9930111J21Rik2, Osgepl1, Ophn1, Atp8a1, Pnpla8, Bicd1, Dzip3, Srsf6,
Gucy1b1, Focad, Rsrp1, Myo1b, Fbxl17, Asah1, Rbm39, Pafah1b1, Smarca5, Map4, Mef2c, Or51ab3, AC132444, Aplp1, Tulp1, Adgrb3, AC152063, Maged1, Strn3, Clk4, Pcsk2, Kcnn2, App, Wdr7, Ttll7,
Ubr1, Smarca1, Trim24, Gm13722, GM10717, Fmn1, Lamp2, Ankrd16, Arhgef9, mt-Nd4l, Tdrkh, Senp7, Mindy2, mt-Nd1, mt-Atp6, Ankrd10, GM10722, Cadps, Dtnb, GM10718, Kifap3, Zbed6, Nopchap1, Utp20, Ascc3,
Scmh1, Dhtkd1, Kidins220, Lpl, Wdr31, Pcmtd1, Lactb2, Reg2, Vps13a, Hbs1l, Acap2, Papola, Mapk1, Trpm7, Sgip1, Ddx5, Zfp950, Slc38a2, Arfgef3, Picalm, Ocrl, Parp6, Gm4631, Cop1, Mblac2,
Gria3, Copa, GM10719, Rpia, Bltp1, GM10025, Rasal2, Ints6l, Nlgn1, Tnpo1, Acad9, Tcaf1, Gm42718, A330044P14RIK, Ndrg3, Ces2b, Sorbs2, Gm6480, Vps35, Cpne6, Relch, Arglu1, Eif4g2, Arhgap29, Zfr,
Zcchc7, Mtch2, Phka2, 4930447C04Rik, Ccnl1, Pcdh10, Strip2, Celf2, Cbx5, Zfp451, Lnpk, Prrt2, Gls, Grik2, Scai, Zswim8, Zfp654, Gria2, Styk1, Dhx36, Pcm1, Zkscan3, Dnaaf9, GM21750, Nbea,
Slitrk5, Gm45105, Cnksr2, Chek2, Arhgap20, Tppp, Akap6, Dusp11, Snrnp70, Txndc16, Pter, Gpm6b, Gm43540, Leng8, Ptpn4, Phtf1, Ndst3, Evi5, Scn2a, Lifr, 1700025G04Rik, Gm9964, Zfp397, mt-Nd5, Epm2aip1,
Flrt2, Gm14735, Skint8, Wac, Etnk1, Mrgprc2-ps, Mat2a, Rbm5, Ptbp2, Rrm1, Abca5, Sf3b1, Tial1, Clk1, Csde1, Myef2, Rnf19a, Pkd1, Cplane1, Gphn, Rbm12, Gm38356, Csrnp3, Ivns1abp, Spopl,
GM21833, Fam171b, Ipo11, Adgrb2, Mterf3, G2e3, Mff, Akap11, Prnp, Cdh10, Dop1a, Celsr2, Slitrk1, Pias4, B3galt2, Lars2, Hnrnph1, Elmod1, Slc38a6, Tia1, Clcn3, GM17535, Efr3a

Down-regulated or lower (497):
Usp17la, Zfhx3, Rnd1, Gfra2, Lca5l, Psmd5, R3hdm1, Cdc42bpa, Fus, Gm43498, Pik3r5, Mprip, R3hdm4, Cacna2d4, Slc26a3, Slc60a2c, Isy1, Mcc, Golga4, Pou1f1, St6galnac5, Itgam, Pbx1, Cers4, Dhx40,
Stox2, Gm8502, Usp53, Slco5a1, St8sia1, P4ha3, Mdn1, Zfp37, P4ha2, Papss2, Tspoap1, Srrm1, Cacng4, Spop, Caps2, Ghdc, Gm4841, Sh3pxd2b, Or4k40, Atp2b2, G3bp2, Tspan18, Zc3h13, Golgb1, Atp2b4,
Tenm1, Clcn7, Myo7a, Rbbp6, Trim12c, Srek1, Sbf2, Tmem154, Amotl1, Dcbld2, Wdr26, Chst3, Unc79, Bptf, Rgs17, Slk, Ccdc88c, Tnrc6b, Tet2, Kif21a, Rnasel, Aff4, Mtx3, Smarcb1, Zmynd8,
Pnma8c, Prrc2c, Ccdc169, Usp4, Smarcc2, Prpf4b, Map3k1, Cenpc1, Vps33b, Schip1, Ppp2r5a, Sltm, Stx1b, Prr5, Pid1, Slfn9, Tlr1, Eif4e2, Vps37a, Dlec1, R3hdm2, Fhip2b, Pecam1, Mast4, Sec61a1,
Slc7a13, Sfxn3, Ankrd12, Cx3cr1, Pou2f2, Ikbip, Dnmt3a, Cog7, Smarca2, Dmtf1l, Gm5898, Sptbn2, Eprs1, Akap8, Scd1, Sptbn1, Trim44, Epas1, Camk2a, Ncf2, Sel1l3, Nos1, Fgf9, Prrg3, Pde1a,
Fcrl6, BC005561, Sh3gl2, Gm15807, Gm5859, Aqp7, Map1b, Invs, Mylk4, Ifi203, Itpr1, Sh3rf3, Naaa, Vps13d, Mysm1, Rph3a, Slc1a3, Insrr, Cadm3, Gabpb2, Akap5, Treml6, Hsp90b1, Samtor, Rab3c,
Tmco1, Son, Erc2, Cplx2, Chd2, Atp6-ps, mt-Co2, Nfasc, Cdk15, Nvl, Stxbp6, Ss18l1, Gm10600, Wdr72, Chpt1, Spaca6, Wnk1, Ms4a7, Syne1, Zbtb26, Pick1, Ppm1h, Fn3krp, Tfap2a, Unc13a,
Nav1, Samd14, Pnn, Ulk3, Homer1, Srcap, Ahi1, Eif5b, Smc3, Gm13517, Smc1a, Scin, Kcnb1, Dlgap1, Trrap, Prkag3, Muc6, Gm15185, Snai2, Zc3h7a, Ube2e2, Ntrk2, Rnf20, Epha5, Dlx6,
RP23-221P20, Clrn1, Bfar, GM21962, Zeb2, Gnaz, Srrm2, Macf1, Crebbp, Klf11, Rnaseh2b, Maf, Herc1, Ppp1r7, Tmem132d, RP23-154H18, Bco1, Phactr1, Fam124a, Dgkz, Hcfc2, Dennd1b, Phex, Ca5b, Kmt2a,
Kcna2, Ankrd11, Gm4962, Nktr, Tmbim1, Dhx16, Rasgrf1, Emp2, Gpatch8, Brwd1, Grid1, Mid1, Bod1l, Mcoln1, Slco2a1, Zfp92, Mycbp2, Gm9742, Apool, Pde6h, Cobl, Bsn, Eif4e3, Coro2b, Zmat3,
Unc45a, Mical3, Rbm18, Zfp839, Megf11, Gm43960, Ryr1, Ovgp1, Kalrn, Ces5a, Ccdc50, Numbl, Akap9, Ppp1r16b, Ntrk3, Tcf4, Gm5464, Gmcl1, Gadl1, Ylpm1, Rtn2, AC168977, Pla2r1, Calb1, Map2,
Rock2, Lrrfip1, Mdga2, Kcnmb1, Lonrf1, Igsf11, Eif3a, Mylk, Zfp799, Srgap3, Ap1s3, Igf1r, Spock2, Or52a24, Mcph1, Peg3, Nrxn2, Xrcc3, Il18r1, Semp2l1, Kcnq2, Gm29288, Zdhhc20, Bpifc, Ankhd1,
Ryr2, Unc5c, Ctxnd1, Runx2, Prdm11, Ppig, Chd9, Tnr, Btnl10, Gm14741, Tubg1, Ift80, Ntm, Gm5389, Tnfrsf13c, Fat3, Pate9, Acin1, Psg16, Hsp90ab1, Ryr3, Snhg11, Sik2, Gm7416, Gm6092,
Gm13301, Akap13, Fam229b, Tnfrsf11a, Shank1, Gm20589, Mrgpre, Rhox8, Htr1b, Map1a, Hal, Gpr157, Cdr1, Atxn1, Bmp3, Nin, Igfbp4, Ank3, Fry, Syt7, Trank1, Pou3f3, Adgrv1, Myt1l, GM17615,
Slc16a7, Gm29216, Zfp532, Setd5, Clasp1, Ankle1, Gm3755, Atp2b1, Gm10563, Slc25a20, Nectin3, Arhgap21, Prpf38b, Tbx18, Pfkfb2, Rbm25, Fyco1, G530012D18Rik, Sycp1, Huwe1, Trim2, Wdr37, Kcnh7, Frrs1, Arf3,
Gm29072, Rilpl2, Hivep2, Dkk2, Gm5934, Srsf11, Il16, Plcb1, Tcf20, Gm14914, Slc9b2, Gprasp1, Pkn1, AC149090, Hsp90aa1, Crb1-ps, Mon1b, Eif4g3, Crtc2, Slc1a2, Dst, Csf2rb2, Arpp21, Bend4, Carf,
Sftpb, Pax6, Gxylt2, Zfp329, Trip11, Rsu1, Ttc3, Ssh2, Ddx46, Gm14659, Pak2, Brd4, Cacna1e, Eif4ebp1, Arhgap26, Cd3d, Usp29, Pfkfb3, Dhdh, Enah, Clip1, Atrx, Ice1, Ubn2, Itsn2,
Sesn3, Dpy19l3, 6820431F20Rik, Tor1aip1, Nav2, Sfpq, Nrxn1, RP24-96N12, Sftpc, Myo5c, RP23-296K6, Cacna1b, Phkg1, Ppp1r12a, Trmt1l, Auts2, Baz1b, Gm2316, Inpp1, Acaca, Bdp1, Tmcc1, Pclo, Hivep3, Dync1h1,
Pnisr, Osbpl5, Gabra2, Sdk2, H4c16, D430041D05Rik, Lnx2, Grin2a, Mical2, Zfp395, Ash1l, Comt, Plxna2, Nol3, Siglecl2, Myo18a, Uty, AW822252, Dync2i1, Luc7l3, GM10172, Erc1, Acsm2, Abl1, Tigit,
Inpp5f, Acot11, Ablim2, Gpr37, Elavl3, Dnajc21, Npm1, Larp1b, Timm10b, Slc25a42, Snap91, Nrdc, Gpc6, Amer1, Hes7, Lhfpl4, Fcgr2b, Nucleolin, Xpo4, GM10038, Lyrm1, Camk2b
